MED27
Homo sapiens, CM4AI KOLF21J CRISPRi Gene Perturbation Atlas, Harmonizome

Up-regulated genes (257):
A1CF, ABCB1, ABCC12, ACOT1, ACTA1, ADAMTS5, ANKRD45, ANO9, APOD, ARHGDIB, ARL13A, ASPG, ATOH1, ATP12A, ATP1A4, AVIL, B3GLCT, BHLHA9, BHMT, BLNK, BMP2, BOLL, BTLA, C11orf52, C16orf89,
C1orf105, C1orf87, C22orf15, C2orf81, C6orf52, C8B, CACNA1I, CACNA2D4, CAMK1G, CBX4, CCDC38, CCT2, CCT6B, CD164L2, CD1D, CD38, CD40LG, CD46, CDKL4, CELA2B, CFAP100, CFAP206, CFAP44, CFAP53, CHN2,
CHRNA9, CHRNB4, CLDN14, CLEC5A, CNBD2, CNMD, CPNE5, CPO, CRACDL, CRTAC1, CYP11A1, CYP2A13, CYP2C19, DAB1, DCST2, DEFB136, DIO1, DNAJC28, DRC3, DUSP28, EEF1AKMT3, EIF3D, EPPIN, EPSTI1, EQTN,
F8, FAM111B, FAM13A, FAM149A, FANCD2OS, FAT2, FBXO15, FCGR2A, FGF6, FIBCD1, FKBP6, FLNC, FYB2, GABRA2, GABRR1, GBP4, GCC1, GCKR, GDF6, GHRL, GJB1, GLB1L2, GNAT2, GOLM1, GPNMB,
GPR83, GRIP2, GRK1, GZF1, H2BK1, H2BW1, H3-7, H4C8, HFE, HLA-G, HOGA1, HSD11B1, HSD3B7, HSPB6, IFITM10, IGSF23, IL22RA1, INPP5A, INSL6, INSM1, IPPK, KCNJ3, KCTD11, KDM8, KISS1R,
KLHL31, KLHL34, KLK1, LMO1, LRR1, LRRC15, LRRC43, LRRTM2, LYG2, LYSMD2, MAMSTR, MAP1LC3C, MON1A, MRAP, MS4A13, MSC, MSH4, MSS51, MTUS1, MYT1L, NAA60, NABP1, NAT1, NIPAL4, NKD2,
NMUR1, NOTCH2NLA, NPFF, NR1I2, NUTM2E, OAF, OCA2, ODAD4, OLFM3, OR2AG2, OTP, OVCH1, OVCH2, P2RX1, PAOX, PAX7, PCDH17, PCDHB7, PDE6C, PDLIM3, PDZK1IP1, PLA2G4B, PLCD3, PLIN4, PLK5,
PLPP7, POPDC3, POTEJ, PRKACB, PRSS50, PSORS1C2, PXDC1, PYDC1, RGPD3, RGPD4, RGPD5, RGPD6, RGS20, RGS8, RLBP1, RP9, RPL3L, RUNX3, SAA2, SAMD14, SAP25, SCN5A, SEMG1, SEPTIN4, SGCA,
SH3TC2, SHC2, SIX2, SLC17A1, SLC22A1, SLC30A9, SLC35C1, SLC44A5, SLC5A8, SLC6A18, SLC6A3, SLC9A2, SLCO1B1, SMPD3, SMPDL3A, SPMIP10, SPOCD1, STAT5A, STOML1, TAPBPL, TAS2R46, TECTA, TFAP2C, TGFB3, TM6SF2,
TMEM184B, TMEM190, TMEM79, TNFSF13B, TPPP2, TRIM52, TSSK6, TUBA8, UBQLN1, USP25, USP53, USP7, VASN, VPS37D, VSTM2B, VSTM4, WFDC9, WLS, ZAN, ZEB2, ZFP28, ZFP82, ZFP92, ZNF224, ZNF266,
ZNF324B, ZNF430, ZNF488, ZNF540, ZNF630, ZNF792, ZNF829
